Organism: Mus musculus
Source: Enrichr library SysMyo Muscle Gene Sets
Set type: genes differentially expressed in disease samples or models against controls
Resource: http://sys-myo.rhcloud.com/

Up-regulated or higher (197):
2300009A05Rik 2310061I04Rik 2810001G20Rik Acadvl Ackr3 Aco2 Acot13 Acot7 Adk Afg3l2 Akap1 Alas1 Alkbh6 Alkbh7 Ano8 Aspa Atg4d Atp1b1 B4galt5 Bdh1 Blcap Ca2 Ccnjl Cfap119 Chchd10
Ciao1 Cidea Ckmt2 Cluh Cmc2 Coa5 Coq5 Cox10 Cox11 Cox7a1 Cs Ctsf Cyth1 Ddit3 Dexi Dgat1 Dhrs11 Dhx35 Dipk1b Dlat Dlst Dnajb9 Eif1ad Endog Ero1a
Esrra Etfa Ethe1 Fahd1 Fdx1 Fdx2 Gabarapl1 Gars1 Gas6 Gde1 Gdpd1 Gfm1 Gid8 Glrx Gm6419 Gmnn Got1 Grn Grpel1 Grsf1 Gsto1 Hacl2 Hagh Haus8 Hccs
Hibadh Hk1 Hmox2 Hpdl Hsdl2 Idh3a Il15ra Junb Kctd8 Ldhb Dld Letmd1 Lipt1 Lonp1 Lpin1 Lrpprc Lyrm4 Magt1 Manea Manf Mavs Mcrip2 Mcur1 Metrnl Mfn1
Miga2 Mims1 Mrpl12 Mrpl18 Mrpl34 Mrpl43 Mrpl45 Mrpl46 Mrps2 Mrps23 Mrps27 Mrs2 Mtfp1 Mtres1 Mtx2 Mtx3 Nabp1 Nceh1 Ndrg4 Ndufa5 Ndufa8 Ndufaf1 Ndufaf2 Ndufaf4 Ndufaf6
Ndufb10 Nefl Nppb Ntan1 Nudt19 Ogdh Opa1 Osbpl1a Oxct1 Pank1 Pcolce Pdhx Pdss1 Pdxk Perm1 Pfkp Pgm5 Phb2 Phyh Pi4ka Pnkd Ppif Pptc7 Ptges2 Pttg1ip
Rab35 Rab5if Ralb Rbpms2 Rdh13 Retreg1 Retsat Rnf128 Rrm1 Rrm2 Rwdd4a S100a13 Scn1b Sdhd Spp1 Shmt1 Sirt3 Slc12a7 Slc16a1 Slc1a5 Slc25a19 Slc25a20 Slc25a28 Slc25a39 Slc31a1
Smpd1 Snrk Sod2 Spring1 Spsb4 Stard5 Supv3l1 Tbrg4 Tcn2 Tesc Tex264 Tfrc Timm44 Tnfaip2 Tomm40 Trak2 Twf2 Upp1 Vegfa Wars1 Zbtb43 Zdhhc7

Gene list: MGS1421 Murine myoblast PGC1a overexpression v control GSE42473
Study: GSE42473
